Set: Sildenafil_CHP-212
Species: Homo sapiens
Database: Harmonizome dataset Tahoe Therapeutics Tahoe 100M Perturbation Atlas
Description: Sildenafil perturbation in CHP-212 cell line (Tahoe Therapeutics)
Set type: drug perturbation
Association: gene-drug perturbation associations by differential expression of gene following drug perturbation
Measurement: gene expression by RNA-seq

Increased expression (100):
NRG1, FMN1, EXT1, FNDC3B, GULP1, MSI2, THSD4, MAP3K1, HELZ, FAM13A, PPM1D, SMURF2, DSCAM, B3GALT1, PSD3, SEPTIN9, DTNA, LRFN5, CLTC, COPA, VCL, AHR, SBF2, UBR5, TNKS,
AUH, SRSF1, ZNF804A, MAML2, DST, ASCC3, STARD4, USP3, PLAT, HNRNPU, SENP6, APP, DYRK1A, PTK2, ZMIZ1, LIMCH1, ANGPT1, EIF4B, NPAS2, REV3L, ANKRD11, COL3A1, WDR70, SOS1, CPED1,
ANTXR2, KCNT2, PRKCA, NREP, AUTS2, MED13, ITGA1, KMT2C, KDM3A, LPIN1, NF1, GNA13, NIPBL, CARD16, TCERG1, NUP153, AHCTF1, COL4A5, ARHGAP9, NPR2, AFF4, XPO1, NRIP1, NBEA, BCLAF1,
DYNC2H1, AKAP12, RBMS3, EEF1A1, ZC3H11A, KIAA1217, HUWE1, EHMT1, HSPA8, CRH, SMCHD1, TBC1D5, CTNNA1, ANTXR1, HMBOX1, ZFAND3, DYNC1H1, PCBP3, ZBTB20, GOLGB1, HNRNPA2B1, SH3BP5, MORF4L1, BLTP1, HECW2

Decreased expression (100):
- GAPDH (glyceraldehyde-3-phosphate dehydrogenase)
- IGF2 (insulin like growth factor 2)
- DDX1 (DEAD-box helicase 1)
- RPS6 (ribosomal protein S6)
- RPL23 (ribosomal protein L23)
- VIM (vimentin)
- RPL35A (ribosomal protein L35a)
- RPL19 (ribosomal protein L19)
- RPLP1 (ribosomal protein lateral stalk subunit P1)
- B2M (beta-2-microglobulin)
- PTMA (prothymosin alpha)
- PABPC1 (poly(A) binding protein cytoplasmic 1)
- EIF1 (eukaryotic translation initiation factor 1)
- TMSB10 (thymosin beta 10)
- RPL37A (ribosomal protein L37a)
- RPS19 (ribosomal protein S19)
- RPL38 (ribosomal protein L38)
- RPS23 (ribosomal protein S23)
- RPS27 (ribosomal protein S27)
- FTL (ferritin light chain)
- RPL34 (ribosomal protein L34)
- RPL36 (ribosomal protein L36)
- RPS3 (ribosomal protein S3)
- RPL12 (ribosomal protein L12)
- GATA3 (GATA binding protein 3)
- RPL32 (ribosomal protein L32)
- RPS12 (ribosomal protein S12)
- ACTG1 (actin gamma 1)
- RPS14 (ribosomal protein S14)
- RPLP0 (ribosomal protein lateral stalk subunit P0)
- EEF2 (eukaryotic translation elongation factor 2)
- TPT1 (tumor protein, translationally-controlled 1)
- BPTF (bromodomain PHD finger transcription factor)
- TOMM20 (translocase of outer mitochondrial membrane 20)
- RPL26 (ribosomal protein L26)
- NUCKS1 (nuclear casein kinase and cyclin dependent kinase substrate 1)
- HSPD1 (heat shock protein family D (Hsp60) member 1)
- RPL17-C18orf32 (RPL17-C18orf32 readthrough)
- RPS29 (ribosomal protein S29)
- NME2 (NME/NM23 nucleoside diphosphate kinase 2)
- LRRFIP1 (LRR binding FLII interacting protein 1)
- SYT1 (synaptotagmin 1)
- RPL37 (ribosomal protein L37)
- S100A9 (S100 calcium binding protein A9)
- RPS15 (ribosomal protein S15)
- RPL13A (ribosomal protein L13a)
- PRRC2C (proline rich coiled-coil 2C)
- DEK (DEK proto-oncogene)
- POTEF (POTE ankyrin domain family member F)
- TBX2 (T-box transcription factor 2)
- RPL27 (ribosomal protein L27)
- RPS5 (ribosomal protein S5)
- RPL36A (ribosomal protein L36a)
- RPL7 (ribosomal protein L7)
- RPL18 (ribosomal protein L18)
- RPS13 (ribosomal protein S13)
- RBPJ (recombination signal binding protein for immunoglobulin kappa J region)
- TRIB2 (tribbles pseudokinase 2)
- RPL35 (ribosomal protein L35)
- S100A6 (S100 calcium binding protein A6)
- GNAS (GNAS complex locus)
- RPLP2 (ribosomal protein lateral stalk subunit P2)
- BCAS3 (BCAS3 microtubule associated cell migration factor)
- PHOX2B (paired like homeobox 2B)
- FNBP1 (formin binding protein 1)
- RPL9 (ribosomal protein L9)
- TIMP2 (TIMP metallopeptidase inhibitor 2)
- ERO1A (endoplasmic reticulum oxidoreductase 1 alpha)
- RPL31 (ribosomal protein L31)
- PCBP2 (poly(rC) binding protein 2)
- TAF15 (TATA-box binding protein associated factor 15)
- KTN1 (kinectin 1)
- HSP90AA1 (heat shock protein 90 alpha family class A member 1)
- TCF7L2 (transcription factor 7 like 2)
- TTC17 (tetratricopeptide repeat domain 17)
- IFI16 (interferon gamma inducible protein 16)
- MT2A (metallothionein 2A)
- RPS16 (ribosomal protein S16)
- DCAF7 (DDB1 and CUL4 associated factor 7)
- RPS25 (ribosomal protein S25)
- CAPZB (capping actin protein of muscle Z-line subunit beta)
- CD36 (CD36 molecule (CD36 blood group))
- CCAR1 (cell division cycle and apoptosis regulator 1)
- MAP1B (microtubule associated protein 1B)
- P4HA1 (prolyl 4-hydroxylase subunit alpha 1)
- GLG1 (golgi glycoprotein 1)
- ZMYM2 (zinc finger MYM-type containing 2)
- RPS21 (ribosomal protein S21)
- RACK1 (receptor for activated C kinase 1)
- LGALS3BP (galectin 3 binding protein)
- RPL8 (ribosomal protein L8)
- EGR1 (early growth response 1)
- RPL15 (ribosomal protein L15)
- RPS24 (ribosomal protein S24)
- PGK1 (phosphoglycerate kinase 1)
- TPI1 (triosephosphate isomerase 1)
- DLC1 (DLC1 Rho GTPase activating protein)
- EEF1G (eukaryotic translation elongation factor 1 gamma)
- RPS20 (ribosomal protein S20)
- TXNIP (thioredoxin interacting protein)
